# FN1

Organism: Homo sapiens
Source: Harmonizome dataset CM4AI KOLF21J CRISPRi Gene Perturbation Atlas
Set type: gene perturbation
Association: gene-gene perturbation associations by differential expression of gene A following perturbation of gene B
Measurement: gene expression by RNA-seq

fibronectin 1. This gene encodes fibronectin, a glycoprotein present in a soluble dimeric form in plasma, and in a dimeric or multimeric form at the cell surface and in extracellular matrix. Fibronectin is involved in cell adhesion and migration processes including embryogenesis, wound healing, blood coagulation, host defense, and metastasis. The gene has three regions subject to alternative splicing, with the potential to produce 20 different transcript variants. However, the full-length nature of some variants has not been determined. [provided by RefSeq, Jul 2008] (NCBI Entrez Gene Database, 2335)

Increased expression (318):
TMEM212, KCNJ4, KCNJ2, SLC16A6, FETUB, GABRA1, GABRA4, TNFSF10, TCAF2, ARPIN, FHL5, RFPL2, PTGFR, ADAMTSL2, C3orf22, KCNJ9, CSTL1, CPT1B, ABCC9, CD96, CHADL, MUC1, CYB561D1, ADGRG4, SERPINE3,
PNMA5, CASP4, ECEL1, TM4SF20, IL5RA, OR10A2, SLC25A45, GNAT2, TMEM217, SLCO1B1, MYL5, ITIH6, PRR29, ABCA6, EVPL, NWD1, ARSH, TLDC2, DDX53, LEP, FGF4, FGF9, VENTX, CYSRT1, CHRNB3,
KLLN, TMC3, KHDC3L, ZNF324B, CPB1, FAM229A, OR6A2, CX3CR1, HIPK4, NPIPA8, GNRH2, IDUA, B3GNT3, MPL, MRC1, CPLX1, TPH1, AKAP3, CIMAP2, GBA1, VEGFD, DEPP1, LOC112694756, IRAG2, GOLGA6L7,
OTOA, LINGO3, PANK1, CAPN9, CCER2, SPMAP2L, ACSL6, ADRB3, JAML, TAFA3, DEFB131B, CIROZ, LRRC8C-DT, ANKRD42-DT, C8orf90, CIMAP1B, SMIM31, GLYATL1B, TEX13D, MAJIN, CFAP107, ETDB, GARIN6, H2BW1, CCNP,
MYEOV, ZNF441, GCSAM, TFEB, NPNT, HCN4, CXCL14, MSX1, TMEM233, PYDC1, PTGDR2, IRF4, CFAP99, PCDHB11, EFHB, SPDYE6, TAS2R31, REC114, HSPB6, SH3TC2, IMPG2, CD70, SLC22A1, CNTN6, LRRN4CL,
LTF, TAS1R3, IL1R1, VCX3B, PLB1, TSPO2, SBSN, SLC12A1, TBX3, CES3, GP1BA, CXCR6, CTAGE9, ANKRD65, CYSLTR1, FAM163A, KLF1, TDRD10, PLET1, CAGE1, TMEM139, CCDC183, SERPINA2, PLEKHN1, VWA3A,
HHATL, P2RY13, PCDHGB4, SPTBN5, CCDC159, TMEM132E, RSAD2, OLR1, IGFBP7, ERICH6, OR56A4, LCNL1, POF1B, GRK7, BTNL2, ETNPPL, IL1A, LRRK2, SLC38A8, LYPD5, GPHA2, ANAPC2, LGALS14, HPCA, MYADML2,
KLHL11, TMEM253, PCDH20, LRRN4, CCDC178, GALNTL5, UPK1B, CISH, NCR1, ZEB1, CNTD1, KLK7, GLB1L2, ZGLP1, RBM24, TPPP3, NT5DC4, ACSBG2, FCRLB, CDH17, CRHBP, IP6K3, SOSTDC1, SEZ6L, DUSP28,
TMEM184A, DISP2, EPN3, FZD9, TMEM86B, OR56B1, EPX, TECRL, ERP27, TULP2, ALOX5AP, PRAM1, ZNF296, IL10RA, CHTF8, GHRH, NRGN, POPDC2, LANCL3, MEIOB, GGN, TNMD, MMP12, TEX36, MFNG,
NAP1L5, C3orf49, KRT15, OR3A3, IFIH1, PRSS50, BMX, ZMYND15, OR13A1, APOD, BOLA2B, NOXA1, TSPAN10, ATAD3C, OSTC, SUGP2, MST1R, EFHC2, IL4R, SLC52A3, RFC4, MED22, RPL24, AKAP9, ABRAXAS1,
SLCO5A1, N4BP1, SEH1L, RGL3, PDSS1, TRAF6, NAV1, PRDX1, NFKBIA, UAP1, PRDM14, ATP5MC3, TLK2, PTPN21, TRABD2A, ENO3, NBPF20, TRPC3, PPA1, CYP2C8, STARD10, A4GALT, C4orf51, CBLN1, ZNF784,
ELF3, DPAGT1, GJA1, MICOS13, FAM13B, MCTP2, MSI2, KBTBD2, C16orf46, KANSL3, MEGF10, PARD3B, SNX1, SACS, CAB39, RAP2B, DAB1, SARS2, SNRPD1, YAE1, TACR3, UBE2Q1, LIMD1, SEMA4G, ZNF318,
GTPBP6, TBCB, ADAR, MON1A, CCDC15, NUTM1, AUH, KAT5, CADPS, GNG2, MCUB, TMC5, PPAN, IKBIP, CSMD1, CENPN, ATP1A2, YWHAE

Decreased expression (139):
- BBOF1 (basal body orientation factor 1)
- CCDC68 (coiled-coil domain containing 68)
- CCDC38 (coiled-coil domain containing 38)
- ATG9A (autophagy related 9A)
- LGALS9 (galectin 9)
- PGBD4 (piggyBac transposable element derived 4)
- FAM161B (FAM161 centrosomal protein B)
- IL32 (interleukin 32)
- TMEM213 (transmembrane protein 213)
- TICAM1 (TIR domain containing adaptor molecule 1)
- NOS3 (nitric oxide synthase 3)
- POU3F4 (POU class 3 homeobox 4)
- IGFL4 (IGF like family member 4)
- LRRTM2 (leucine rich repeat transmembrane neuronal 2)
- TNFRSF13C (TNF receptor superfamily member 13C)
- PWWP3B (PWWP domain containing 3B)
- GLP1R (glucagon like peptide 1 receptor)
- HID1 (HID1 domain containing)
- EXOC3L2 (exocyst complex component 3 like 2)
- FPGT (fucose-1-phosphate guanylyltransferase)
- TRIM68 (tripartite motif containing 68)
- STAR (steroidogenic acute regulatory protein)
- CDC7 (cell division cycle 7)
- ACTRT3 (actin related protein T3)
- KLHL34 (kelch like family member 34)
- C19orf73 (chromosome 19 open reading frame 73)
- FRS3 (fibroblast growth factor receptor substrate 3)
- ACOX2 (acyl-CoA oxidase 2)
- EFCAB12 (EF-hand calcium binding domain 12)
- CLUL1 (clusterin like 1)
- SLCO2B1 (solute carrier organic anion transporter family member 2B1)
- MEIS2 (Meis homeobox 2)
- CRYBA4 (crystallin beta A4)
- OLFML1 (olfactomedin like 1)
- SNCB (synuclein beta)
- P2RY11 (purinergic receptor P2Y11)
- SMG9 (SMG9 nonsense mediated mRNA decay factor)
- PLEKHG1 (pleckstrin homology and RhoGEF domain containing G1)
- EDA2R (ectodysplasin A2 receptor)
- MSRB3 (methionine sulfoxide reductase B3)
- ASXL3 (ASXL transcriptional regulator 3)
- COLQ (collagen like tail subunit of asymmetric acetylcholinesterase)
- SLC29A4 (solute carrier family 29 member 4)
- SGK1 (serum/glucocorticoid regulated kinase 1)
- DRAM1 (DNA damage regulated autophagy modulator 1)
- ZBTB8A (zinc finger and BTB domain containing 8A)
- PECR (peroxisomal trans-2-enoyl-CoA reductase)
- SOX15 (SRY-box transcription factor 15)
- BEST4 (bestrophin 4)
- CHGB (chromogranin B)
- INIP (INTS3 and NABP interacting protein)
- SH3GL3 (SH3 domain containing GRB2 like 3, endophilin A3)
- GTF2IRD2 (GTF2I repeat domain containing 2)
- MASP1 (MBL associated serine protease 1)
- EHD2 (EH domain containing 2)
- SSH1 (slingshot protein phosphatase 1)
- ZNF182 (zinc finger protein 182)
- MCM7 (minichromosome maintenance complex component 7)
- KATNB1 (katanin regulatory subunit B1)
- HDAC6 (histone deacetylase 6)
- PM20D1 (peptidase M20 domain containing 1)
- CBX4 (chromobox 4)
- CACNB1 (calcium voltage-gated channel auxiliary subunit beta 1)
- TRIM69 (tripartite motif containing 69)
- PRKN (parkin RBR E3 ubiquitin protein ligase)
- BSCL2 (BSCL2 lipid droplet biogenesis associated, seipin)
- OLFM2 (olfactomedin 2)
- ZNF488 (zinc finger protein 488)
- DSCAML1 (DS cell adhesion molecule like 1)
- HSD17B8 (hydroxysteroid 17-beta dehydrogenase 8)
- NANP (N-acetylneuraminic acid phosphatase)
- NRG2 (neuregulin 2)
- FBXL14 (F-box and leucine rich repeat protein 14)
- ZNF595 (zinc finger protein 595)
- CNOT3 (CCR4-NOT transcription complex subunit 3)
- AIRIM (AFG2 interacting ribosome maturation factor)
- REXO5 (RNA exonuclease 5)
- KIRREL3 (kirre like nephrin family adhesion molecule 3)
- CCDC71L (coiled-coil domain containing 71 like)
- MAPK13 (mitogen-activated protein kinase 13)
- DMD (dystrophin)
- ZBTB35 (zinc finger and BTB domain containing 35)
- LIN7B (lin-7 cell polarity scaffold B)
- ZNF527 (zinc finger protein 527)
- DOK4 (docking protein 4)
- CPLX2 (complexin 2)
- ARFGAP1 (ARF GTPase activating protein 1)
- HECTD1 (HECT domain E3 ubiquitin protein ligase 1)
- GRIA3 (glutamate ionotropic receptor AMPA type subunit 3)
- YIF1A (Yip1 interacting factor homolog A, membrane trafficking protein)
- CRKL (CRK like proto-oncogene, adaptor protein)
- GAREM1 (GRB2 associated regulator of MAPK1 subtype 1)
- CADPS2 (calcium dependent secretion activator 2)
- WTAP (WT1 associated protein)
- PURB (purine rich element binding protein B)
- ASTE1 (asteroid structure-specific endonuclease 1)
- CFAP96 (cilia and flagella associated protein 96)
- TACR1 (tachykinin receptor 1)
- LNX2 (ligand of numb-protein X 2)
- ERAP1 (endoplasmic reticulum aminopeptidase 1)
- RAB8B (RAB8B, member RAS oncogene family)
- MIF4GD (MIF4G domain containing)
- ARL10 (ARF like GTPase 10)
- SLC27A5 (solute carrier family 27 member 5)
- PRXL2A (peroxiredoxin like 2A)
- CMTM4 (CKLF like MARVEL transmembrane domain containing 4)
- RNPEP (arginyl aminopeptidase)
- C21orf91 (chromosome 21 open reading frame 91)
- ARHGAP31 (Rho GTPase activating protein 31)
- HEY2 (hes related family bHLH transcription factor with YRPW motif 2)
- TMEM145 (transmembrane protein 145)
- MTBP (MDM2 binding protein)
- PGAP4 (post-GPI attachment to proteins GalNAc transferase 4)
- CLCN4 (Cl-/H+ antiporter 4)
- CRISPLD2 (cysteine rich secretory protein LCCL domain containing 2)
- GRIK2 (glutamate ionotropic receptor kainate type subunit 2)
- EIF1B (eukaryotic translation initiation factor 1B)
- GOLGA8A (golgin A8 family member A)
- POU6F1 (POU class 6 homeobox 1)
- NIPSNAP2 (nipsnap homolog 2)
- TRPC1 (transient receptor potential cation channel subfamily C member 1)
- FOXN2 (forkhead box N2)
- PDE12 (phosphodiesterase 12)
- DDX46 (DEAD-box helicase 46)
- PRKAG2 (protein kinase AMP-activated non-catalytic subunit gamma 2)
- TMEM242 (transmembrane protein 242)
- LIMA1 (LIM domain and actin binding 1)
- CACTIN (cactin, spliceosome C complex subunit)
- CMPK1 (cytidine/uridine monophosphate kinase 1)
- RDH10 (retinol dehydrogenase 10)
- LIMCH1 (LIM and calponin homology domains 1)
- PRKRIP1 (PRKR interacting protein 1)
- SEMA3D (semaphorin 3D)
- CCDC61 (coiled-coil domain containing 61)
- HAVCR2 (hepatitis A virus cellular receptor 2)
- NUP160 (nucleoporin 160)
- GPATCH1 (G-patch domain containing 1)
- DAZAP1 (DAZ associated protein 1)
- DNAAF2 (dynein axonemal assembly factor 2)
